# BRD-K79719155

Organism: Homo sapiens
Source: Harmonizome dataset LINCS L1000 CMAP Chemical Perturbation Consensus Signatures
Set type: small molecule perturbation
Association: gene-small molecule associations by differential expression of gene following small molecule perturbation
Measurement: gene expression by L1000 assay

Increased expression (5):
TNRC6B, FCER2, NPAS3, ARHGEF17, MAP3K1

Decreased expression (10):
- POLR2I (RNA polymerase II subunit I)
- MT1X (metallothionein 1X)
- TBCB (tubulin folding cofactor B)
- COX6B1 (cytochrome c oxidase subunit 6B1)
- RYR1 (ryanodine receptor 1)
- TMEM147 (transmembrane protein 147)
- POU4F1 (POU class 4 homeobox 1)
- MYOZ1 (myozenin 1)
- PREB (prolactin regulatory element binding)
- CERS6 (ceramide synthase 6)
